# AM-1241

Organism: Homo sapiens
Source: Enrichr library LINCS L1000 Chem Pert Consensus Sigs
Set type: genes differentially expressed after treatment with a drug or compound
Resource: https://maayanlab.cloud/sigcom-lincs/#/Download

Up-regulated or higher (247):
ABCC4, ABCF1, ABCG2, ACLY, ACTA2, ADAMDEC1, ADGRE5, ADM, AHR, AKAP12, AKT3, ALDH1A3, ALDH3B1, ANXA6, AOC1, ATP6V1D, B3GNT2, BAD, BAG2, BAG6, BAMBI, BCL2A1, BICC1, CAB39, CAP2,
CARHSP1, CCNG2, CD200, CD248, CD27, CD3E, CD58, CD79A, CD96, CDH2, CEACAM6, CEBPZ, CHEK2, CHGB, CHL1, CHPT1, CHRM3, CITED2, CLDN10, CLGN, CLU, COG7, COL1A1, COL1A2, COLEC12,
COTL1, CPSF1, CRELD2, CTSA, CUL3, CXCL1, CXCL3, CXCL5, CXCL8, CYP24A1, DDAH2, DDB2, DEK, DEPTOR, DHRS3, DHRS7, DHRS9, DHX16, DUSP5, DUSP6, DUT, ECT2, EFHD1, EHD3, EHMT2,
EIF2S3, ELF3, EMP1, EMX2, ENPP2, EPS8, ETS1, FAIM, FGB, FKBP11, FOXJ3, FUT8, FXYD2, GABRA5, GABRE, GALNT14, GCNT3, GJA1, GNG11, GPER1, GRAMD1C, GRB7, GREM1, GRWD1, GULP1,
HAT1, HEATR1, HERC5, HERC6, HLA-DRB1, HMGA1, HOPX, HPSE, ID4, IDH2, IDI1, IFI6, IFIT1, IFITM1, IGFBP2, IGFBP4, IGLL1, INA, INHBB, INSL4, IRF7, ITGB3, ITGB5, JUP, KCNJ16,
KCNK2, KCNN4, KDM5A, KLF6, KLHDC3, KYNU, LAMA4, LGSN, LIMD1, LPAR1, LPAR6, LRP4, LTB, MAB21L2, MAL, MAP4K4, MCM6, MCUR1, MEF2C, MKNK1, MMP12, MT1E, MT1F, MT2A, MUC4,
MX1, MYL6B, MYLK, NBEA, NCF4, NEK2, NEK4, NEU1, NFYA, NKG7, NPRL2, NQO1, NXF1, OGA, OPHN1, P4HTM, PAPSS2, PCOLCE, PDE1A, PDGFRA, PDZRN3, PEG10, PGGHG, PIGB, PLIN2,
PLPP3, POU2AF1, PRPF4, PRRX1, PTPRCAP, PTPRN2, RAB13, RALA, RANBP9, RBBP4, RCBTB2, RGS1, RGS5, RHCG, ROBO1, SASH1, SATB2, SCD5, SCEL, SERPINB1, SERPINE2, SERPINI1, SGCE, SH3BP4, SHISAL1,
SLC16A4, SLC2A3, SLC47A1, SMAGP, SMYD2, SNAP25, SPATS2L, SPON2, SPTAN1, SRSF5, ST3GAL5, STK32B, STMN2, SULF1, SYT1, TARBP1, TBC1D4, TCTN2, TENT5C, TFAP2C, TFPI2, TGIF1, THY1, TKT, TMC5,
TNS3, TP53BP2, TPBG, TPM2, TUBB, TWIST1, TYMS, UBE2A, UBE2J1, UBE2L6, UBE3C, UCHL1, USP18, USP22, VAT1, VEGFA, VPS28, WNT5B, WT1, XYLT1, ZBTB18, ZNF274

Down-regulated or lower (248):
ABCC5, ABCD3, ABHD6, ACSM3, ADIPOR2, AGR2, AHSG, ALB, ALOX5AP, APOB, APOC1, ARF3, ARG2, ARMCX3, ASAP2, BCHE, BEX1, BEX4, BID, BMP2, BTBD3, BTG2, C4BPB, CAMSAP2, CAV1,
CCL2, CCL20, CCL8, CCNB2, CD151, CD1E, CD36, CDC42EP4, CDH1, CEBPB, CGA, CKAP4, CLCA2, CLIC4, CLTB, CPB1, CPVL, CTSS, CUX1, DAAM1, DAPK1, DDX3Y, DDX42, DENND1B, DENND5A,
DGUOK, DHRS2, DIXDC1, DLC1, DNAJC12, DPT, DSC3, DSE, DYNC1LI2, DYRK3, EEF1A2, EGR2, EIF1AY, EIF4G1, ERAP2, EXOSC4, EXT1, F13A1, F3, FABP4, FCER1G, FGL2, FILIP1L, FKBP1B, FRY,
GABRP, GAL, GASK1B, GATA2, GCG, GCH1, GDPD5, GPC3, GPR87, HACD3, HBZ, HIC2, HLA-DQA1, HOXB7, HP, HSD17B2, ID1, ID3, IDO1, IL32, IQGAP2, ITGAM, ITGB4, ITIH2, ITM2A,
JAG1, KCTD12, KDM5D, KIF20A, KRT14, KRT17, KRT18, KRT5, LAMB3, LAP3, LAPTM4B, LBP, LIMA1, LIMCH1, LPL, LTF, LUZP1, LYZ, MAMLD1, MAN2A1, MAOA, MAPK1IP1L, MARCO, MBNL2, MED13,
MFAP3L, MLXIP, MMP1, MN1, MS4A6A, MSRB1, MSX1, MTF2, MTUS1, NAA15, NCF2, NFATC3, NFE2L1, NKX2-2, NNMT, NOTCH1, NSG1, NTRK2, OGFOD3, ORMDL2, P2RY14, PANK3, PDE10A, PDPK1, PELI1,
PIGP, PKP1, PLA2G2A, PLAC8, PLD3, PODXL, POMZP3, POSTN, PPARG, PPDPF, PRDX2, PRDX4, PRG4, PRKAR2B, PRSS1, PSAT1, PSMD10, PSTPIP2, PTK2, PTPRE, PURA, PYCARD, RABGGTB, RBP1, RBP4,
REPS2, RHOB, RHOBTB3, RNF167, RPS4Y1, RPS6KA5, S100A2, S100A8, S100A9, SCAF4, SCD, SCUBE2, SELENOP, SELL, SERPINA1, SERPINA3, SERPINB5, SESN1, SH3YL1, SIGMAR1, SIK1, SKP2, SLC25A6, SLC2A1, SLC38A1,
SLC39A6, SLC46A3, SLC7A1, SLPI, SNAI2, SNCA, SNX7, SOBP, SOWAHC, SPP1, SRPX, ST7, STAP2, STX16, SYNGR2, TACSTD2, TAL1, TBC1D9, TCEA2, TCTA, TENT4A, TEX2, TFF1, TFF3, TGFBI,
TGFBR3, TIMM22, TMCC1, TMEM45A, TMT1A, TNFSF4, TNIP1, TNKS, TNNC1, TPPP3, TRIM29, TSPAN8, TUFT1, TYMP, TYROBP, VCL, XPNPEP1, YIPF6, YTHDF1, ZBTB35, ZMYND8, ZNF512B, ZNF91
